Organism: Homo sapiens
Source: Harmonizome dataset Tahoe Therapeutics Tahoe 100M Perturbation Atlas
Set type: drug perturbation
Association: gene-drug perturbation associations by differential expression of gene following drug perturbation
Measurement: gene expression by RNA-seq

Increased expression (100):
NAMPT, AKAP12, CD44, FNDC3B, ELL2, HIF1A, MAP4K4, SMAD3, GPRC5A, FTH1, SDK1, SERPINE1, ITGB1, EFNA5, RAB27B, RAD51B, PPFIBP1, ITGA2, NAV2, DCBLD2, PCBP2, MYH9, IMMP2L, HSP90B1, PRELID2,
PLOD2, STAT1, FAM13A, STK38L, HAS2, ARHGAP5, ERRFI1, ADD3, SLC6A6, OSMR, DYNC1H1, NPC1, MACF1, SIPA1L1, TFPI, SPRED1, UBR5, DOCK5, KLF7, ASPH, SIK3, AHNAK, DAB2, GPAT3, FLNB,
LRMDA, PTPN12, BASP1, SAMD9, AHR, PELI1, DPYSL3, ZEB2, WWTR1, TGM2, H1-0, MYO10, SOD2, GALNT1, CDCP1, ANGPTL4, FHIP1A, MX1, EDIL3, OS9, ATP13A3, CTNND1, ITPR2, HSP90AB1, PTPRR,
RUNX1, GPC6, SPRED2, ETV6, LHFPL2, SLTM, PARP14, MSN, DST, ZNF292, GALNT2, ANKRD36, SFTPA2, CACNB4, AMPD3, TGFBR2, RARB, GRB10, FBXL13, CEP250, TMSB4X, CHD1L, PDK3, BIRC3, ABCA1

Decreased expression (100):
GAPDH TMSB10 VIM P4HB RABGEF1 ITPR1 IGFBP3 ZCCHC7 GOLGA4 RAB1A SEC31A LOX HERC4 CDH13 FTL SCD DPYD SYT1 ASH1L TTC3 STC1 PTMA GFPT1 IER3 USP34
EGR1 MRPS6 RPL35A SRP54 HM13 DENND4A RAB7A ARIH1 CXCL8 ZSWIM6 AADAC ATF7 CYP1B1 COPA SEC24A TPT1 CSGALNACT1 GNB1 RPLP1 DLG1 FNIP1 PABPC1 TMEM263 FBN1 NDRG1
RPS6 WASF2 CAMK1D BLZF1 EIF1 ABL2 S100A6 RPL34 KDELR2 TMEM165 ARF4 MKLN1 VRK2 PTGS2 TFPI2 TPST1 LOC102724023 TAS2R14 BTG1 BCAT1 BPTF RPL31 CDK13 ANKRD28 NAP1L1
RAB5A IARS1 RPS29 DDIT3 MON2 MAP1LC3B ZFAND3 ITCH ZNF804A ARHGAP32 GREB1L RPS24 PLEKHA5 RPS19 NLK RAP1B MINDY2 ZNF609 MORF4L2 DNER TRPC4AP SUPT3H HMGA1 CUX1 HNRNPC

Set: Diphenhydramine_NCI-H1792
Diphenhydramine perturbation in NCI-H1792 cell line (Tahoe Therapeutics)
